Organism: Homo sapiens
Source: Enrichr library SysMyo Muscle Gene Sets
Set type: genes differentially expressed in disease samples or models against controls
Resource: http://sys-myo.rhcloud.com/

Up-regulated or higher (154):
RPP30, CKMT2, ALAS1, ID2, SUCLA2, ETFDH, SLC12A7, CRLF3, RRM1, OSBPL1A, CIAO2A, TNNI3, COX7A1, PPIF, UQCR10, AI464131, SLC25A39, PDK4, ANK1, MRPL35, MCCC1, MRPL20, DLAT, NCOR2, NABP1,
WFS1, CHCHD10, MRPL43, COX7B, ACO2, SAMM50, MAP2K3, TRP53INP2, TIMM9, EMC2, PTCD2, ART1, NUDT19, NDUFB5, CYC1, MRPL42, STARD7, 1110001J03RIK, RDH13, UQCRC2, MTX2, DEB1, PAXBP1, CISD1, SLC25A5,
RNF26, DCAF11, SDHB, PPTC7, NMD3, SIPA1L2, MRPL34, HSDL2, MFN1, ESRRA, CMC2, PHYH, BLCAP, PSMB10, C1QBP, ACKR3, DNAJC15, GSTO1, LRPPRC, NIPSNAP2, ACYP2, CIAO1, GALT, MRPL45, MRPL12,
ACADM, TIMM10, AKAP1, SH3BGR, COQ9, SLC25A4, OXCT1, CRAT, FDX1, SMPD1, NDUFAF4, TWF2, NDUFV2, TXN2, CDC20, SPP1, NDUFB9, COQ5, DOHH, CSTF2T, TFRC, ZNF276, MYL2, SHROOM3, PMM1,
COA6, IFI27L2B, NDUFA8, CHCHD3, NPPB, PTGES2, 1110008P14RIK, PRELID3B, NDUFB6, MAPK8IP3, MPC2, MDH2, SDHD, NDUFA11, HMGCS1, COPS3, RRM2, UQCRH, IDH3A, HCCS, GFM1, SLC31A1, SOD2, NDUFB10, ERMP1,
SDHC, 1110008F13RIK, 2310061I04RIK, NDUFB8, TMEM129, GDF15, 1700021F05RIK, UQCRC1, INPP5J, LDHB, NR1I4, EGLN1, ATP5F1D, RETREG1, UBAC1, TRAK2, SUCLG1, MOCS2, NDUFAF1, ATP5F1A, NDUFA9, DGAT1, PNKD, CS, GLRX3,
MIDN, OGDH, PYGM, TIMM44

Gene list: MGS247 C2c12 myotube diff day4 exogenous PGC1a v control GSE4330
Study: GSE4330
